# ACSS1

Organism: Homo sapiens
Source: Harmonizome dataset CM4AI KOLF21J CRISPRi Gene Perturbation Atlas
Set type: gene perturbation
Association: gene-gene perturbation associations by differential expression of gene A following perturbation of gene B
Measurement: gene expression by RNA-seq

acyl-CoA synthetase short-chain family member 1. This gene encodes a mitochondrial acetyl-CoA synthetase enzyme. A similar protein in mice plays an important role in the tricarboxylic acid cycle by catalyzing the conversion of acetate to acetyl CoA. Alternatively spliced transcript variants encoding multiple isoforms have been observed for this gene. [provided by RefSeq, Nov 2011] (NCBI Entrez Gene Database, 84532)

Increased expression (219):
SLC46A2, SCNN1G, ADH1A, TNFSF10, MYOM3, OTUD6A, THRSP, ZNF792, BSX, PLCH2, ARHGAP36, KCNJ9, TMEM176B, TRIM15, FGL2, UGT1A8, ZNF662, RASSF10, VSTM2L, AADACL4, NOTUM, TNFRSF9, CACNG1, CD33, PRG2,
ANKRD30A, NRGN, ICAM2, MAGEC3, MROH2A, NLRP6, PMCH, KIAA1755, THEMIS, OR1L8, HBZ, B3GNT6, ATOH8, PRDM10, HMX3, TPPP, TNFSF9, RP1, MCTS2, TTR, LY6H, LY6K, SYT15, HNF1A, LTK,
TINAG, LGSN, TMPRSS3, SLC1A7, PKD2L1, POU2AF2, GARIN5B, GSTT4, STING1, OTOF, RPL10L, MCHR2, GPR35, LRRC71, TAS1R1, IL1RN, IZUMO4, FER1L6, CST11, RHOXF2B, SOX1, NAPSA, LRRD1, FGD2, SLFN14,
KLHL33, TNFRSF19, ATP2B3, CDSN, PRR4, TBX5, ESR1, DMBX1, CYP3A4, AMHR2, SCGN, ANGPTL3, P2RX2, TIGD3, ANKRD63, PRSS1, GRK1, EHF, HPGDS, CDH19, FAM151A, AKR1B15, KCNK3, ZPBP, GAL3ST2,
ENDOU, ZNF831, LRRC32, C2orf66, KLF1, THBD, VWA3B, SPMIP1, ABCB4, OR52K1, MORN5, AGXT2, RSPH10B, FIBIN, CRHBP, LYZ, CLEC4D, NPHS2, WFDC9, WFDC6, SLC36A2, CMTM5, TMEM191B, C7orf33, ANKRD62,
SLC51B, PTGDR, GSDMC, LIMS3, OR2V1, GPBAR1, APOL1, MUC13, CCDC166, PLA2G4D, OR3A3, AMDHD1, FOSB, APOH, ABCB5, APLP2, TOR1AIP1, FLII, PEX7, TMX3, ART4, TARS1, LPAR1, GLYATL2, MRPL12,
NDC1, CPNE8-AS1, NLRP2, MST1, NPIPB15, SMIM41, LRRC56, CBX8, RHCG, RAD54L2, LOC122526780, LRRN2, PRPSAP1, CNTN2, KCTD18, KANK1, ASB7, TSKU, DDX52, NPW, CCNP, TTYH1, CDC42SE1, SPDYE3, GRHL2,
DDAH1, EHBP1L1, ATP2C1, TRAPPC5, SP140, MRPS27, RERGL, CA1, ERGIC2, NDUFAF8, IFT88, MRPS33, DIAPH1, PLA2G5, ARL6IP4, H2BC5, PPIH, RBM12, CRYZ, ASAH2, NLRC3, BRK1, SLF1, AK6, CLPB,
GPN2, VDR, TMEM177, SMC1B, ZNF639, MDP1, ADISSP, AP1AR, NQO1, ATP6V0E2, RAB5B, SLC19A1, PPP2R3C, SLC4A8, LMBR1L, NINL, AK9, YWHAB, RHCE

Decreased expression (110):
- SHD (Src homology 2 domain containing transforming protein D)
- EXOC1L (exocyst complex component 1 like)
- LOC390937
- TM6SF1 (transmembrane 6 superfamily member 1)
- ZNF703 (zinc finger protein 703)
- MAP1LC3C (microtubule associated protein 1 light chain 3 gamma)
- DPRX (divergent-paired related homeobox)
- IRF4 (interferon regulatory factor 4)
- TACSTD2 (tumor associated calcium signal transducer 2)
- WFDC8 (WAP four-disulfide core domain 8)
- DCAF12L2 (DDB1 and CUL4 associated factor 12 like 2)
- IER5L (immediate early response 5 like)
- TBC1D26 (TBC1 domain family member 26)
- AGTR1 (angiotensin II receptor type 1)
- STAP1 (signal transducing adaptor family member 1)
- CAMK1G (calcium/calmodulin dependent protein kinase IG)
- TMPRSS11F (transmembrane serine protease 11F)
- TGM1 (transglutaminase 1)
- C10orf90 (chromosome 10 open reading frame 90)
- ANGPT4 (angiopoietin 4)
- FPR3 (formyl peptide receptor 3)
- CMPK2 (cytidine/uridine monophosphate kinase 2)
- DRD2 (dopamine receptor D2)
- CTSF (cathepsin F)
- ORM2 (orosomucoid 2)
- NPIPA8 (nuclear pore complex interacting protein family member A8)
- PLA2G2C (phospholipase A2 group IIC)
- GDPD4 (glycerophosphodiester phosphodiesterase domain containing 4)
- TMOD1 (tropomodulin 1)
- GLRB (glycine receptor beta)
- KCNV1 (potassium voltage-gated channel modifier subfamily V member 1)
- FSHR (follicle stimulating hormone receptor)
- ADRA2A (adrenoceptor alpha 2A)
- KISS1 (KiSS-1 metastasis suppressor)
- ACP4 (acid phosphatase 4)
- CCR9 (C-C motif chemokine receptor 9)
- FAM131C (family with sequence similarity 131 member C)
- PCDHGA1 (protocadherin gamma subfamily A, 1)
- TECTA (tectorin alpha)
- FAM13C (family with sequence similarity 13 member C)
- GET4 (guided entry of tail-anchored proteins factor 4)
- NLGN1 (neuroligin 1)
- RABEP2 (rabaptin, RAB GTPase binding effector protein 2)
- CCND3 (cyclin D3)
- ASPSCR1 (ASPSCR1 tether for SLC2A4, UBX domain containing)
- KCND1 (potassium voltage-gated channel subfamily D member 1)
- GTPBP2 (GTP binding protein 2)
- CISD1 (CDGSH iron sulfur domain 1)
- CDS1 (CDP-diacylglycerol synthase 1)
- GJA5 (gap junction protein alpha 5)
- NACA2 (nascent polypeptide associated complex subunit alpha 2)
- COL11A2 (collagen type XI alpha 2 chain)
- ZBTB9 (zinc finger and BTB domain containing 9)
- CPNE9 (copine family member 9)
- PPP1R15B (protein phosphatase 1 regulatory subunit 15B)
- HDAC10 (histone deacetylase 10)
- ARMC5 (armadillo repeat containing 5)
- SYNGR2 (synaptogyrin 2)
- PPP1CC (protein phosphatase 1 catalytic subunit gamma)
- ALPK3 (alpha kinase 3)
- ZNF37A (zinc finger protein 37A)
- GNPNAT1 (glucosamine-phosphate N-acetyltransferase 1)
- ZNF570 (zinc finger protein 570)
- ACO1 (aconitase 1)
- UNG (uracil DNA glycosylase)
- FABP3 (fatty acid binding protein 3)
- CSRNP1 (cysteine and serine rich nuclear protein 1)
- YARS1 (tyrosyl-tRNA synthetase 1)
- ATP1B1 (ATPase Na+/K+ transporting subunit beta 1)
- BAZ2B (bromodomain adjacent to zinc finger domain 2B)
- HYDIN (HYDIN axonemal central pair apparatus protein)
- MCEE (methylmalonyl-CoA epimerase)
- AMIGO1 (adhesion molecule with Ig like domain 1)
- KLHL10 (kelch like family member 10)
- NRL (neural retina leucine zipper)
- SP140L (SP140 like nuclear body protein)
- TMEM100 (transmembrane protein 100)
- IL32 (interleukin 32)
- MYL3 (myosin light chain 3)
- GPR146 (G protein-coupled receptor 146)
- GPRASP1 (G protein-coupled receptor associated sorting protein 1)
- FERMT3 (FERM domain containing kindlin 3)
- SPG7 (SPG7 matrix AAA peptidase subunit, paraplegin)
- CES2 (carboxylesterase 2)
- RPL36AL (ribosomal protein L36a like)
- ZBED5 (zinc finger BED-type containing 5)
- CIAO1 (cytosolic iron-sulfur assembly component 1)
- CHN1 (chimerin 1)
- BIVM (basic, immunoglobulin-like variable motif containing)
- HGSNAT (heparan-alpha-glucosaminide N-acetyltransferase)
- OTUD7B (OTU deubiquitinase 7B)
- GATD3 (glutamine amidotransferase class 1 domain containing 3)
- NOL4 (nucleolar protein 4)
- ZNF516 (zinc finger protein 516)
- ERICH1 (glutamate rich 1)
- RFTN2 (raftlin family member 2)
- SF3A2 (splicing factor 3a subunit 2)
- DYRK1B (dual specificity tyrosine phosphorylation regulated kinase 1B)
- CUX2 (cut like homeobox 2)
- UNC80 (unc-80 subunit of NALCN channel complex)
- ZNF200 (zinc finger protein 200)
- DCAF13 (DDB1 and CUL4 associated factor 13)
- CENATAC (centrosomal AT-AC splicing factor)
- NCOA1 (nuclear receptor coactivator 1)
- CACNA1G (calcium voltage-gated channel subunit alpha1 G)
- CAMKK2 (calcium/calmodulin dependent protein kinase kinase 2)
- B3GAT1 (beta-1,3-glucuronyltransferase 1)
- CRYGB (crystallin gamma B)
- CRB3 (crumbs cell polarity complex component 3)
- PPARGC1A (PPARG coactivator 1 alpha)
